# RIPK1 knockdown 96h PC3

Organism: Homo sapiens
Source: Enrichr library L1000 Kinase and GPCR Perturbations
Set type: genes differentially expressed after knockdown, knockout, mutation or overexpression of the named gene
Resource: https://clue.io/

Up-regulated or higher (300):
LOC441204, TAX1BP1, CRYAA, VPS13D, CAPZB, CCDC9, FKSG49, KIAA1654, CHRNE, PI4KB, PCDHB1, HKDC1, MBD3, CMKLR1, PCDHGB5, WNT7A, TMEM143, NRIP2, RDH5, KIR3DL3, SYNGR2, NPFFR1, CARS1, MPZL2, CHRNA4,
FETUB, KRTAP5-8, ACKR5, KIR2DL1, ZIC4, SH3GL1, TECTA, TERF2IP, IBA57, TIMM44, KLF3, BTN2A1, KANK1, ADAM15, NDOR1, SHARPIN, AIP, ASTE1, PPP5C, AMELY, MAP1A, LINC01565, MMP19, TRAF3IP2, RRN3P1,
ZNF195, TEX15, S1PR2, IKBKG, SLC12A4, TRPC2, GTF3C2, SPDEF, LOC729164, EFR3B, CYP2D6, SLC28A2, CLCN7, LINC00597, CFDP1, COXFA4L2, CELA3B, TEX28, IER3, GGA3, INSL6, SH3GL2, PCDHGA9, GP6, POFUT2,
COLEC10, IL1RAPL2, MUC3B, KLHL22, CYTH2, GPS1, DRD2, KLHL20, IL22, IL18BP, ENTREP2, MICOS10P1, CACNA1I, SLC67A1-AS, SLC2A6, GDPD5, ST20, ANGPT4, WSCD2, DNAJC3, KHDRBS2, HAPLN2, CPNE6, FAM204A, USP22,
TSKU, LOC100288594, SNX13, SLC5A2, PCDHGA10, MAU2, NFRKB, DKFZP434A062, PLXNB1, MEGF6, GJB5, BMP8A, CHKA, MTHFR, NEK11, C13ORF41, G6PC2, RBM3, SSH3, PRDM10, DGKQ, KDM8, SLC16A8, SCAND2P, CSF1,
POMT2, DOCK6, DRP2, LINC00652, ACTA2, PREX2, SCIN, KCNA1, ZNF335, MIP, ADAMTS2, ATP6V0A2, RPL19, PML, GPR12, HHLA1, ARL8B, GSTM2, PCDHGA8, SLIT3, KIR2DL4, IDS, RHPN1-AS1, HSPA12A, GABRB2,
TAF1, SYT12, COA4, MTMR9, PPARD, KSR1, SQSTM1, HRH2, KHSRP, SPG21, CEP164, MMUT, MAN1C1, NF1, OR3A3, IRF2BP1, EDA, BTNL3, NCR2, ECE2, RCVRN, FGF16, NCR1, DHX34, IDH3G,
NOTCH1, ALPG, LUZP4, TRIM15, ASIP, SP100, BMP8B, PHLDB1, NUDT7, NR3C1, ZSWIM1, CASP9, LOC646934, EFNB3, BIN3, LRP1B, DDX41, MUC7, PLA2G1B, ARVCF, MR1, N4BP3, MAP2K7, DST, CNNM2,
TBX4, FOXN3-AS2, WNT6, TSPY1, MVB12B, ZNF446, BTRC, SSTR3, SNX27, LTB4R, PHF20L1, ARAP1, IGHA1, PPARA, MBL1P, RPS16, KCND1, IGF1R, HS3ST3B1, ZC2HC1A, INHBE, AKAP17A, PSG7, ADCY1, RNF185,
DBT, FOXC2, RPA4, FLJ11710, PRRG3, AGGF1, NDUFAF5, FAM182B, TAAR5, RXRB, SYNJ2, FOXE3, KIT, KBTBD2, CGGBP1, HTR7, RARG, ACOT11, ACVR1B, AMPD3, C1orf159, LCAT, CCDC87, RALGPS1, CNKSR1,
PROZ, SPAG9, INPPL1, SLC7A2, DLX4, CTIF, CHMP2A, LPAL2, VSX1, AP3D1, OSBPL7, HNF1A, FKBP6, BNC1, ANKRD6, IQSEC3, ASCL3, TMEM243, E2F1, TEX13B, DNMT3L, ZZEF1, TNFRSF21, H2AC15, ZNF550,
C14ORF56, LINC01711, MAML3, DRICH1, RASSF7, ZNF668, DGCR6L, MC1R, EEF1D, NFKB2, LDB1, CUZD1, HIF3A, ENGASE, DKFZP434C153, KRT36, FAM174C, HNF4A, MOS, ELSPBP1, ROS1, PTPN12, ST3GAL5, SNED1, UFM1

Down-regulated or lower (300):
TMLHE, CERNA1, PDE12, KLHL18, CCDC93, HLA-DOA, ADAM20, PHC3, MAP2K5, TLX2, MDM4, GPR4, PRRC2B, ARPP19, METTL2B, AP4E1, GRM7, SYTL2, ZNF442, USP24, RPS24, SLC4A7, NR2F6, PSMD2, GRIP1,
GPN3, NRG2, YKT6, CDKL5, PUF60, CTAGE1, ZBTB33, MIF, SCN8A, LDHB, RAPSN, AARSD1, CCDC70, RS1, MLXIPL, SLC25A31, COL19A1, LINC01587, RAB28, FAM149B1, TXNRD3, MRPL19, HDGFL3, TRPC5, PDC,
THOC5, ASB13, OTUD7B, NUDT13, CARS2, OR2W1, ACTL7B, NIN, ARMH3, AKAP7, KNOP1, SMAD9, EXOSC2, BLVRA, PHAF1, LATS1, SCN4A, TAT, MTNAP1, PYGO1, TFRC, BLMH, RAB40A, TRIM9, ELL,
MRPS18C, ZCCHC4, LOC100127886, CDY1, MRPS16, PRDX6, FDPS, EBNA1BP2, NPY2R, MGAT5, CYLC2, DNASE1, CDK5RAP1, COA1, OR2B6, LDHAL6B, CADM3, POU6F2, CUL1, GPR135, SYNGR4, FABP5, ABCF2, BLK, TTTY2,
ZNF484, URB1, OR7A10, CSTPP1, OR10C1, XCR1, MAPKAPK5-AS1, APC, MRPL9, POFUT1, NPHP1, HPS6, GIPR, TRIP13, EFCAB11, FLJ13224, ABCC8, EXOG, TNP2, ENOPH1, DALRD3, ADAM2, TRIB1, MUSK, RGS9,
PRKN, CEP152, NMT2, FNDC3A, PPP3CB, SLC22A17, GLRA3, KIF25-AS1, TRAV8-3, TXNRD1, PDCD5, PPIA, RASGRF1, ELAC2, IRGC, CDK16, NDUFA9, ELOVL6, CHRNB3, TSBP1, SPO11, ARHGAP11A, LY9, KCNJ4, WDCP,
TMOD2, AGBL3, DZIP3, POLR2I, HEXA-AS1, CNDP2, TLL1, RNF32, GHRH, TRMT9B, FASTKD2, KIF2C, EGR4, ATP9B, ADGRB3, CAMK4, INTS14, JMJD6, POLR2L, KRT35, ELOA2, GNL3LP1, TIGD6, EXOSC7, DTWD1,
ZNF614, HNRNPA3P1, TRA2B, BPESC1, OR10H2, SCLY, GART, SLC4A10, GPR22, NEK4, NCAPH, GATB, RAB5IF, LY6G6E, ZNF324B, ARHGEF26, IL5RA, RBFA, GARNL3, LETM1, FBXO22, POLR3F, SUV39H1, NCKIPSD, HSPE1,
WWOX, VENTXP1, THAP9, H4C8, SNX6, TAS2R7, TBR1, PLCH1, TRAF3, ZNF41, ADAM3A, TK1, NACA2, PRO2012, DNAJC28, WDR33, SPATA1, OR2F2, CNTNAP1, NCLN, PFN1, DRD3, FNDC8, PRLR, LINC00837,
ZNF343, MRPS2, CXCR6, CYP2A7P1, TOMM70, RPAP1, KERA, NOS1, SMG7-AS1, FAM13C, USP7, DHX16, PPFIA2, SNPH, CASS4, RAD21L1, ISG20L2, DHX57, PGK2, CAPN2, DHRS7, ASMT, TRGV5, PRPS1L1, KDM4C,
ANAPC1, ZNF355P, GRIN2D, ZNRF4, ZNF471, ULK4, H3-4, APEH, HTR7P1, TDG, SDHB, ZWINT, TNRC6B, DGKE, THOC6, KLF8, POP1, NDST4, STAMBPL1, PBOV1, RBM26, CDC14A, NF2, KCNV1, LRIT1,
RPGRIP1L, SLC9A7, LLPH, AAK1, RCAN3, MAGEB4, OAZ3, SGPL1, SLC5A6, DONSON, IFNA2, DLG2, PCDH11X, CAPRIN2, MKI67, ATP2B3, TTC12, H3C7, PPP2R3C, AKAP6, PCDHA2, HABP4, MCF2L2, SUV39H2, PHF24
